Set: Famciclovir-112 mg/kg in Saline-Rat-Liver-3d
Species: Rattus norvegicus
Database: Enrichr library DrugMatrix
Set type: genes differentially expressed in rat or human cells and tissues after a compound
Resource: https://ntp.niehs.nih.gov/drugmatrix/

Up-regulated or higher (292):
Glul, Pccb, Rps6, Trnt1, Fmo5, Acadm, Psma2, Cib2, Apoe, Cyp2c11, Herpud1, Bsdc1, Psma6, Tagln, Lamtor4, Slc37a4, Selenoi, Hadh, Icam1, Pgam1, Dpyd, Cpt1a, Rpsa, Mrpl43, Asgr1,
Cltc, Rdh16, Ppa1, Eif2s2, Kcna2, Rps11, Urah, Shmt2, Apoa5, Uba2, Klkb1, Sult1b1, Rpl23, Cyp3a23-3a1, Eif5, Serpind1, Lmbrd1, Enpp2, C4bpb, Nedd8, Cdo1, Gc, Snrpel1, Vps29, Pc,
Xirp1, Chgb, Mpc1, Ran, Marchf6, Mxd4, Sdf2l1, Gdf15, Gsta3, Akr7a3, Tmt1a, Ttc1, Rps8, HSD3B, Hao2, Timm23, Cdc50a, Map2k5, Rps19, Serpini2, Ephx1, Glod5, Nipsnap1, RGD1309362, Cxcl1,
Stat3, Cmbl, Nr1i2, Itpa, Prdx4, Itih4, Kat2b, Tars1, Trir, Alb, Pkp2, Pnpla2, Calm2, Rrp7a, Cdv3l1, Pon1, Vps51, Lrpap1, Npc2, Chmp5, Ghdc, Gsr, Immt, Wdr11, Apoa2,
Jade1, Gsta2, Pole4, Pabir1, Tmem14c, Clp1, Mrpl17, Cela1, Pfdn5, G0s2, Hacl1, Azgp1, Eif2s1, Asic3, Bzw1, RT1-Da, Hdip1, Tln2, Akap4, Acsl4, Cd1d1, Fth1, Ipo7, Cox7a2l, Gne,
Dnaja2, Isca2, Rps10, Jtb, Tmem200c, Vdac3, Pold4, Ldha, Abi1, Rraga, Cops9, Tmem126a, Adi1, Eef2k, Smim14, Polr2g, Rpl35a, Cisd1, Polg2, Proc, Spats2l, Smad5, Mrps35, Churc1, Glyatl2,
Baat, Atp5mc1, Sod1, Wdr12, Nifk, Gchfr, Ppcs, Cstb, Tns1, Mrpl16, Hprt1, Pecr, Rps3a, Ndufb8, Pxmp2, Ctsh, Spp2, Npm1, Slc22a1, Dctpp1, Crym, Lrpprc, Hmga2, Dnajb9, Eif4a1,
Btf3, Psmb3, Emc3, Nit2, Nudt4, Mrps25, Snx5, Ugt2b15, Lamp1, Abca8a, Pbld1, Dsp, Farsb, Zfand6, Upb1, Tacr1, Cox7b, Fam98a, Ceacam9, Cdh17, Pxmp4, Rab5if, Cd74, Pigu, Mat2b,
Gdi2, Ndfip1, RGD1564906, Slc16a1, Hadhb, Bsg, Ddx1, Apcs, Sar1b, Ahcy, Hmgb1, Lrp11, Grpel1, Prpsap2, Mrps5, Mtss1, Akr1c14, Cavin3, Gnmt, Mrpl32, Nupr1, Rbbp7, Rita1, Ldhal1, Ces1c,
Vamp4, Msrb1, Katnbl1, Fkbp5, Erlin1, Txnip, Rad23b, Gjb1, Sult1e1, Babam2, Retreg1, Lage3, Ndufa5, Atp6v1f, Sds, Rpl10a, Abhd8, Pfkfb1, Smim26, Cfap20, Atp6v1c1, Gemin6, Fabp7, Atp5f1a, Sorbs1,
Sdhd, Perp, Eef1b2, Apoa1, Mgst1, Uqcrc2, Ivns1abp, Cert1, Prdx1, Hsd17b2, Asgr2, Ppp1cb, Ctsl, Acyp1, Ndufb11, Rps20, Mbl1, Nfe2l2, Polr2c, Etf1, Serpina10, Tmem50a, Cib1, Slc25a52, Ccl6,
Ube2b, Rps17, RGD1565889, Arl8b, Atp5pb, Decr1, Abcb11, Dram2, Rbp1, Bri3, Tbca, Gch1, RGD1561181, Psme1, Mat1a, Sec11a, Cyp3a18

Down-regulated or lower (308):
Selenbp1, Hnrnpm, Alas2, As3mt, Dpys, Slc39a8, Dcxr, Ftcd, Copg1, Insig2, LOC685548, Abcc6, Paxx, Prelid1, Fam120a, Septin9, Secisbp2l, Stac3, Pgap6, Cbs, Tollip, Pyroxd2, C13h1orf115, Mst1, G6pc1,
Serpina11, Phlda3, Tnfsf12, Gstt3, Retsat, Dnpep, Gstm1, Napa, Park7, Acsl3, Diaph1, Ostf1, Abhd18, Mrfap1, Fbxw5, Urod, Sephs2, Gckr, Ubqln1, Ugp2, Xpo7, Gusb, Serping1, H1f0, Tmem248,
Mvd, Cyp2c22, Dab2ip, UGT1A6, Fah, Popdc2, Cyp1a2, F10, Tsc22d1, Acly, Txn1, Nos2, Furin, Otc, C5l1, Itih3, Comt, Ddc, Lcat, Slc19a2, Ssr1, Dgat2, Hp, Atg12, Tyrobp,
Creg1, Wdr36, Sfr1, Carhsp1, Fasn, Sumo3, Fads1, Cyp7a1, Slc22a18, Serpina3m, Myd88, Hpn, Prodh1, Cp, Amfr, Fabp1, Cpb2, C4bpa, Cth, Ccnl1, Ppdpf, Acsl1, Dnajc9, Tmed9, Lman1,
Pemt, Hacd2, Hibadh, Hspe1, Tpsb2, Nsdhl, Pdia4, Psmd4, Hmgcs1, Me1, Reep6, Ebp, Acadl, Snw1, Bkgd, Echs1, A2m, Pah, Phb2, Gucy1b2, Cxcl12, Rcbtb2, Mrpl28, Pck1, Ctdsp1,
Arf5, Ndufa3, Tomm22, Os9, Msmo1, Psme4, Rnase4, Haao, Rarres2, Ugdh, Trim5, Acadvl, SULT1C1, Tmed10, Lsr, Mpp1, Irak1, Cope, Rpl6, Gck, Tmem256, Pitpnb, Ankrd13c, Stard10, Pmvk,
Ctsc, Ivd, Chka, P4hb, Sult1a1, Nr1h4, Serpina3c, Banf1, Acaa2, C3, Samm50, Fam162a, Psmb7, Rpl18, C18h18orf32, C9, Tent2, Sdhb, Acox2, Acp2, Zfp36, Acox1, Atosa, Adipor2, Cd14,
Tsku, Copa, Acss2, Khk, Plau, Osgin1, Aadat, Prodh2, Scp2, Ola1, Pgk1, Cyp2e1, Orm1, Rbm25l1, Lhpp, Gpbp1, Cyb5a, Rbis, Cyp2c6, Ebpl, Bcap31, Ak3, LOC120102456, Lamp2, Ttn,
Depp1, Akr1d1, Tmem141, Ppp1r3c, Tat, Echdc2, Nrep, Hhex, Cyp2f4, C1qc, Plpp3, Rnf10, Vtn, Mpnd, Psma4, Snx3, Znrf1, Prlr, Etfb, Ppp2cb, Pnp, Dio1, Psmg1, Acads, Rpl39,
Rere, Tmem205, Ube2f, Wsb2, Ip6k1, Pnrc1, Vkorc1, Plg, Pgrmc2, Oaf, Smpd1, Slpi, Zfp36l1, Fads2, Fahd2a, Notch2, Kynu, Fgb, Cebpa, Hrg, Slc27a2, Rai14, Avpr1a, Mtarc2, Kank1,
Swi5, Mgat3, Adtrp, Pdia3, Acy1, Fetub, Atp5f1c, Ndufb10, Echdc1, Irf2bpl, Pgrmc1, Copz1, Tpt1, Apoc1, Tmem176a, Adh1c, Ca3, RGD1565157, Arap1, Cisd3, Pex5, Smagp, Selenop, Serp1, Mif,
Prph, Gamt, Enpp3, Hal, Fdft1, Myh9, Ccdc47, Atp5mc3, Aif1, Emc10, Arhgef19, Smap2, Kctd6, Lcn2, Chchd3, Tram1, Cfi, Cideb, Slc10a1, Akr1a1, Tst, Btg2, Eef2, C1s, Idi1,
Nit1, Tmem150a, Rbm8a, Mgat4b, Hspa5, Plaat3, Cpn1, Auh
